Genes Down-Regulated By 3.2 Mg/Kg PDE10A Inhibitor In Cortex Of HdhQ175 Mice GSE89505
Mus musculus, Enrichr library HDSigDB Mouse 2021

Study: GSE89505
Set type: gene signatures collected for Huntington's disease research
Resource: https://www.hdinhd.org/

Genes (59):
Adamdec1, Aldh3a1, Bhlhe23, Card14, Cfap161, Chst13, Cma1, Creb3l3, Dmrta2, Eda2r, Esr2, Fam187b, Fbxl7, Fcrlb, Fmo4, Glipr1, Gpx2, H2bc6, Hoxd1, Hs3st6, Ifne, Ildr1, Kif18b, Lactbl1, Lbhd2,
Mboat4, Mc2r, Mmp8, Mpig6b, Nkpd1, Ntng1, Otog, Pabpn1l, Pinlyp, Pole2, Prg2, Prss27, Psmb11, Rab38, Rmrp, Rnf183, Sack1g, Scand1, Sgcg, Shbg, Skor1, Slfn14, Sppl2c, Stkld1, Stx11,
Tas1r2, Tekt3, Tmem217, Tmprss11a, Tpsb2, Tpte, Ttll6, Vax1, Zcchc13
